Organism: Homo sapiens
Source: Harmonizome dataset CM4AI KOLF21J CRISPRi Gene Perturbation Atlas
Set type: gene perturbation
Association: gene-gene perturbation associations by differential expression of gene A following perturbation of gene B
Measurement: gene expression by RNA-seq

Increased expression (232):
SMIM38 HIC1 ST6GALNAC2 SCNN1G GSTT2B CLCF1 FGF4 TTC16 CACNA1F P2RX1 PGLYRP2 MEIG1 PKHD1L1 HCST C17orf107 KCNJ9 PIK3R6 SIX3 RNF39 ART4 LRRIQ4 GOLGA8R CHRD CFAP299 HTR2B
PGAM2 CFAP65 CYP26A1 LBHD1 FOXL2 ADGRE3 CD6 ENPP1 LAPTM5 TMPRSS11F SLC35D3 NKX2-6 PIGZ P2RY6 RS1 IL22RA1 DNASE1L2 RGL4 CA7 HPGD C1orf141 MLLT10 TDRD1 KHDC3L KCNE4
MYOM3 GPR26 HGD GPR151 SLC4A9 OR10A2 DSG2 PAX5 SLC15A5 LRG1 GAGE12F KLHL33 PEDS1 CES4A GIPC3 GPX5 VGLL1 VN1R1 BZW2 PLN DUSP8 CEACAM3 LPIN3 ITPRID2 SQOR
SMIM35 H3C11 TEX13D SPATA46 CALHM5 HJV CCDC198 DEPP1 NOTCH2NLB H1-4 MYZAP TMEM40 SAG TARM1 SPDYE16 SH3TC2 HSPB6 MIP GZMA FAM240C CBLN3 MEOX1 CLDN2 ARHGAP15 LRRC71
FOXC2 GC XKR3 ZNF441 UGT2B7 KCND3 TBX10 ATP4B CNGA4 ZNF683 C5orf52 NEUROG3 IBSP MRLN LCT CTNNA2 EFCAB9 TNR DDB2 FGB AQP6 TPTE2 HAMP DLX3 GMDS
ANKRD62 DLX5 CMTM2 KCNC2 MORC1 PCDHGB4 PCDHGB1 GLOD5 MTFR1 IFITM5 KCNT2 VWA3A IL19 KISS1 EGR3 ZNF337 MUC7 SHISA8 LIMCH1 MAB21L3 SCML4 KLHL41 IL21R VSTM1 TRADD
NPFFR1 SPATA4 HTR1E FSHR RUFY4 TCP11 GAD2 STAP1 GOLGA8Q TMEM184A CD22 NKPD1 GPRC5D MMP10 TRAF3IP3 GCNT3 LOC105378220 MPP4 S100A2 NPIPA7 GPR101 KRT72 OXT KRTAP5-11 ASGR2
RPEL1 SPACA5 IFITM10 LHB SEL1L2 FADS6 CARNS1 POTEI GHR MOBP RGS4 EOMES TTC28 HTR4 CLCNKA MMP3 GRAPL ELF4 STAB1 HLA-DRA SMIM15 TMEM150A GCLC PPP4R3B ZIC5
TENT5C ANKFN1 COL14A1 CASP10 SH3PXD2B POLR3C NLGN2 COL19A1 SLC6A3 APOOL TMEM144 TERT MED17 USP54 QPRT H4C3 FBXL4 BTBD9 YIPF2 ITFG2 ADPGK MAEA CHST3 CBLL1 PLSCR2
FERRY3 PIGN BOD1L1 ATP2B4 MEF2C SLC35E2B PITPNM2

Decreased expression (93):
COX6C ALKBH6 SWSAP1 GHRHR ZNF445 GRK2 HTR3E SLC30A10 BTN3A1 CEACAM1 RCN1 PRIMPOL ABTB1 ADAMTS16 IKZF1 TTC1 GTPBP3 RAB13 IPO13 TMEM221 RHCE RPL26 PHYH RDM1 RTRAF
CNTD1 CCDC73 GLB1L2 ZBTB35 CD96 TRIM73 F2 C2orf72 SPATS1 BLNK RIPK4 ZNF892 LRRC73 LECT2 GDF6 PARVG SHC4 ULBP3 FPGT GJA5 STK31 CYP3A43 DNAH8 ALOXE3 ZNF365
IL40 COL17A1 RELN GABRR2 F2RL2 LDLRAD2 EXD1 IL17D SORBS2 CCDC106 PLTP FH MAP4K4 GNE SF3B5 NME2 CIBAR1 MDM2 EFS C1QL1 DDX54 CRLS1 SPN NCR1 LRATD1
SMIM18 GINS3 RPL12 TYMP ADAM23 TTF1 ZNF875 PCCA MAPRE1 SFN TK2 RASGEF1C NEIL1 ARMCX4 PPP6R3 GABRB1 XK CRB3

Set: TLR3
toll-like receptor 3. The protein encoded by this gene is a member of the Toll-like receptor (TLR) family which plays a fundamental role in pathogen recognition and activation of innate immunity. TLRs are highly conserved from Drosophila to humans and share structural and functional similarities. They recognize pathogen-associated molecular patterns (PAMPs) that are expressed on infectious agents, and mediate the production of cytokines necessary for the development of effective immunity. The various TLRs exhibit different patterns of expression. This receptor is most abundantly expressed in placenta and pancreas, and is restricted to the dendritic subpopulation of the leukocytes. It recognizes dsRNA associated with viral infection, and induces the activation of NF-kappaB and the production of type I interferons. It may thus play a role in host defense against viruses. Use of alternative polyadenylation sites to generate different length transcripts has been noted for this gene. [provided by RefSeq, Jul 2008] (NCBI Entrez Gene Database, 7098)
